Organism: Homo sapiens
Source: Enrichr library LINCS L1000 Chem Pert
Set type: genes differentially expressed after treatment with a drug or compound
Resource: https://clue.io/

Up-regulated or higher (25):
ARL6IP4, ATP2B2, BAIAP3, CCKBR, CDC42, CHRNA2, DYNLT3, ELAVL2, ENC1, JMJD7, KCNJ12, LAMP2, NR0B1, NR0B2, OGDH, PGRMC1, PKLR, SEC61A2, SNTB2, STXBP1, TAFAZZIN, TBC1D1, TCTA, TEAD3, ZNF362

Down-regulated or lower (62):
AAGAB, ABCB6, AMDHD2, ANXA2P1, AP1S1, AP1S2, APOC4, ARL4C, ARL4D, ASF1B, ASGR2, ATXN7L1, B4GALT7, BCL10, BEX4, BMP15, BRCA2, CACNG5, CALY, CARMIL1, CCR1, CD24, CD4, CELSR3, CGREF1,
CHD7, COL8A1, CPA2, DEFB1, DHRS2, DR1, FAM163A, FNDC4, GM2A, GP2, GPX1, GTF2E2, HCG4B, HCN2, HHEX, HMOX1, HS3ST1, IL17RC, IL22RA1, IQCH, KCTD5, LOXL3, LSM14A, NOTCH1, NREP,
NTRK2, PPID, PPP1R17, PSMD9, PTGES, PTK2B, RAB27A, RADX, TWF2, XBP1, XK, ZNF862

Set: CPC001 HA1E 24H-cosmosiin-10.0
